Set: CPC017 A549 24H-ioxaglic acid-10.0
Species: Homo sapiens
Database: Enrichr library LINCS L1000 Chem Pert
Set type: genes differentially expressed after treatment with a drug or compound
Resource: https://clue.io/

Up-regulated or higher (28):
AIF1, AJAP1, AKAP13, ALDH9A1, ALDOA, CACNA1G, CD8B, CDK1, CDK5R1, CLEC1B, CMPK1, CPNE3, CTSE, DIPK2B, DSP, ELK4, FBXO21, HDGFL3, IFT81, ILK, ITGA4, ITSN1, JAG1, KRT38, LLPH,
MPC2, MPP3, PLXND1

Down-regulated or lower (47):
- ADAR (adenosine deaminase RNA specific)
- ADD3 (adducin 3)
- AGK (acylglycerol kinase)
- AK2 (adenylate kinase 2)
- ALMS1 (ALMS1 centrosome and basal body associated protein)
- ANK2 (ankyrin 2)
- ATP2B1 (ATPase plasma membrane Ca2+ transporting 1)
- B3GALT2 (beta-1,3-galactosyltransferase 2)
- B9D2 (B9 domain containing 2)
- BAHCC1 (BAH domain and coiled-coil containing 1)
- CAP2 (cyclase associated actin cytoskeleton regulatory protein 2)
- CCP110 (centriolar coiled-coil protein 110)
- CD53 (CD53 molecule)
- CD55 (CD55 molecule (Cromer blood group))
- CLN5 (CLN5 lysosomal BMP synthase)
- CNMD (chondromodulin)
- COCH (cochlin)
- CXCR1 (C-X-C motif chemokine receptor 1)
- DIDO1 (death inducer-obliterator 1)
- DNAAF2 (dynein axonemal assembly factor 2)
- DTX2 (deltex E3 ubiquitin ligase 2)
- FDFT1 (farnesyl-diphosphate farnesyltransferase 1)
- GAR1 (GAR1 ribonucleoprotein)
- GNA15 (G protein subunit alpha 15)
- GUCY1B1 (guanylate cyclase 1 soluble subunit beta 1)
- HDC (histidine decarboxylase)
- HNRNPA3 (heterogeneous nuclear ribonucleoprotein A3)
- IFNW1 (interferon omega 1)
- ITGA8 (integrin subunit alpha 8)
- LOX (lysyl oxidase)
- MBNL2 (muscleblind like splicing regulator 2)
- MTCL1 (microtubule crosslinking factor 1)
- PLA2G15 (phospholipase A2 group XV)
- POLE2 (DNA polymerase epsilon 2, accessory subunit)
- PPFIBP2 (PPFIB scaffold protein 2)
- PRR5 (proline rich 5)
- RAC2 (Rac family small GTPase 2)
- RADX (RPA1 related single stranded DNA binding protein, X-linked)
- RAE1 (ribonucleic acid export 1)
- SNHG20 (small nucleolar RNA host gene 20)
- SOX11 (SRY-box transcription factor 11)
- TALDO1 (transaldolase 1)
- TANC2 (tetratricopeptide repeat, ankyrin repeat and coiled-coil containing 2)
- VIPAS39 (VPS33B interacting protein, apical-basolateral polarity regulator, spe-39 homolog)
- XPNPEP2 (X-prolyl aminopeptidase 2)
- ZNF862 (zinc finger protein 862)
- ZWILCH (zwilch kinetochore protein)
